Silenced gene: MTHFD1L
Species: Homo sapiens
Database: CM4AI KOLF21J CRISPRi Gene Perturbation Atlas, Harmonizome

Up-regulated genes (280):
ROBO4, SULT6B1, ABCD4, SFTPB, DPY19L3, TAS2R3, LMX1A, ZBTB12, ACTN4, ACAP1, LOC124903233, ESPNL, CCDC9B, EFCAB11, CELA2A, PET117, PRPH, MX2, IRF8, ARLN, DHRS4, MINDY4B, WDR87, GNG5B, MYB,
CHRM1, ERAP2, MEIOSIN, OPRK1, OSMR, TIGIT, IFITM5, PCSK7, DET1, COL9A2, SLC35G5, CRYGS, NHSL2, FAM90A1, PODXL2, SIX3, PLGLB1, SDK2, ARPC2, GNG13, CYP2W1, TPTE, MRPL20, WDR41, ABCA4,
TSPAN32, MUC1, DTL, PPP2CB, KLK5, HNF4A, NPNT, PKP1, UBE2D4, HGH1, ISLR2, TAS2R50, C6orf118, LMX1B, TRPC7, TUBA3D, TEX52, ELFN2, TMPRSS12, CD52, KCNJ4, BMP5, TMEM235, IL36R, UCP1,
GABRR2, FOXD1, FOLR1, GALNT9, ANKRD2, SPMAP2, HENMT1, GH1, ITIH2, GPBAR1, ATG16L2, TAF9B, KCNA1, C5orf52, STPG4, FGR, RNF39, CDKN2B, ADRA2A, CIMAP1D, TMEM260, CHKB, LTF, PAQR3, BRME1,
CACNG3, ZNF593OS, CAPS, KRTDAP, RNF152, FPR2, VMAC, ATP6V0A2, SCNN1G, PTP4A1, IL31RA, DDX4, HSD11B1, TRAT1, HLA-DPA1, KRT86, PARVA, PTH2, DDX53, CDH19, MT1G, PTGS2, CAPN10, FOXD4L5, NPPA,
IL12A, CARD6, OR52H1, TMC8, CDON, C9orf57, ARHGDIG, SDR16C5, FAAP20, OVCH1, GPR55, ALLC, RNF183, TEX15, UNC93A, ISL1, CHRDL2, MLANA, MYPN, FAM163A, NPIPB8, TLR4, OOSP1, GADD45B, PROM2,
TAFA3, KRTAP13-4, FAM178B, HMCN1, CCDC154, FAM181B, CRYBB2, PRKCG, EDN2, CD48, CA1, NECTIN4, EPHA4, C2CD4A, NRF1, H3-5, CD226, ALG10B, TPBG, BCS1L, TOGARAM1, TMEM179, TEX29, NGF, TSPAN16,
GJB1, SPTBN5, COL4A4, LRRC63, LSM6, ALDH8A1, TAL2, P2RX2, MAJIN, UGT2B4, SERPINB4, LYPD6B, DRD2, GNA14, DEPP1, KLB, TMOD4, NACA2, SLC25A46, MAPT, TM4SF19, PRR4, GH2, THPO, VCX3B,
SLC37A2, TLR5, GCSAML, INPP5D, ANKRD55, ETS2, OTOA, ASDURF, ARHGAP36, SPAM1, CMPK2, SMIM40, TMEM255A, CFAP206, SCGB1A1, H3-7, GPAT3, SMIM45, ITGA11, SLC25A41, UBE2L5, CACNA2D1, DIPK2B, BTBD19, C16orf96,
LAMB3, CDHR4, C2orf78, ADAMTS9, FNDC9, TBXT, TBXA2R, LRRTM2, GOLGA6B, TGM1, NR1I3, HAS1, CDH17, LY9, RETNLB, CCDC83, HTD2, CTXND2, CCDC136, VWA3A, FABP12, IFIT1, LIX1, BIN2, MUC20,
CIB3, AGA, FOXQ1, BTK, REN, MAP3K7CL, SHC4, GLOD5, PLAAT2, GOLGA8M, UTP15, CBX8, DCAF16, SGPP2, WFDC9, GUCY2F, MDFIC2, ADCY1, DLL4, TM6SF1, GPR150, ARHGAP28, OSR2, COXFA4L3, UBE2NL,
RNF8, B3GNT6, TBX20, DAGLB, MFSD12
